# Gene Expression Profiling Osteosarcomas GSE126209 1

Organism: Homo sapiens
Source: Enrichr library RNAseq Automatic GEO Signatures Human
Set type: genes differentially expressed between conditions of a GEO RNA-seq study

Up-regulated or higher (250):
ABCG1, ABLIM1, AC007192.4, AC009299.4, AC009336.19, ACTBL2, ADGRL1, AGRN, AK4, ANO3, ARAP2, ARG2, ARHGEF16, B3GNT3, B3GNT5, BAIAP2L1, BCL2L11, BICDL1, BMP5, BMP7, C1QL4, C2CD4C, CADM4, CARD11, CBX2,
CCDC140, CCDC88C, CCNO, CDK18, CELSR2, CGN, CH17-296N19.1, CNTNAP3, COBLL1, COL4A5, CPNE8, CRYBG2, CTSV, CTXN1, CX3CL1, CXXC4, CYRIB, DCAF12L2, DGAT2, DMRTA1, DMTN, DOK7, DPP10, DUSP16, DUSP9,
DUXAP8, DUXAP9, EBI3, EEF1A2, EFNA3, EPHA2, EPHA6, ERG, F12, FAM162A, FAM241B, FBXO41, FGD4, FGF21, FLT4, FNBP1L, FOXA2, GALNT9, GATA3, GATA5, GCA, GCNT2, GPR27, GRHL3, HMX2,
HNRNPA1P33, HOMER1, HOXA1, HOXA10, HOXA11, HOXA13, HOXA3, HOXA4, HOXA5, HOXA7, HOXA9, HOXB3, HOXB5, HOXB6, HOXB7, HOXB8, HOXB9, HOXC10, HOXC11, HOXC13, HOXC4, HOXC5, HOXC6, HOXC8, HOXC9,
HOXD1, HOXD10, HOXD11, HOXD3, HOXD4, HOXD8, HOXD9, HS6ST2, ICOSLG, IGFL1P1, IL31RA, IQANK1, IRX6, ISL2, JAG2, JPH1, JPH3, KIAA1958, KIF1A, KIF5C, KLF11, KLHDC7A, KLHL23, KLK6, KRT18,
KRT8, KRT80, LAMA5, LGALSL, LIMCH1, LRATD2, MAFA, MANEAL, MAP3K9, MAST1, MCIDAS, MCTP1, MED30, MERTK, MISP, MNX1, MTF2, MYEOV, MYO5B, MYRF, NAMPT, NKX2-2, NKX2-5, NKX3-2, NOTUM,
NPY1R, NR6A1, NUP210, NUP62CL, ONECUT2, P2RX5, PADI3, PAQR9, PARD6B, PAX2, PAX3, PCDH7, PDE10A, PDGFB, PHF21B, PI15, PI3, PKP2, PLAC1, PLPP2, PMAIP1, POTEE, PPP1R9A, PRKCH, PRKCQ,
PROX1, QRFPR, RASGEF1C, RBM11, RBM38, RHBDF2, RHPN2, RNF182, RNF44, RP1-97D16.1, RP11-536C10.26, RSPO4, RTN4R, RTN4RL2, SACK1H, SBK1, SCAND3, SCML2, SEMA4D, SEMA6B, SH3TC1, SLC12A5, SLC25A23, SLC25A24P1, SLC29A2,
SLC35F2, SLC35F3, SLC44A5, SLC4A3, SLCO4A1, SLITRK5, SMPDL3B, SNX10, SNX18P24, SOX17, SP8, SPTBN2, SRCIN1, ST3GAL6, ST6GALNAC3, SYCP2L, SYN2, SYT12, TCHH, TDRKH, TGIF2, TMC6, TMEM63C, TMOD1, TNNC1,
TP73, TPD52, TRIML2, TRPM2, TTLL6, TUBB4A, UNC5A, VGLL2, VSTM1, VWDE, VXN, WDR3, WNK2, YBX2, ZDHHC11B, ZDHHC23, ZIC2, ZIC4, ZIC5, ZNF121, ZNF280A, ZNF280B, ZNF311, ZNF696, ZNF711

Down-regulated or lower (250):
ABCC10 ACE ACTG2 ADAMTS7 ADCY4 ADRA1D AHNAK ALDH3B1 ANKRD13A ANO10 ANXA2 AOPEP APBB1IP APPL2 ARF4 ATOSB B3GALT2 BAG2 BOC BST1 C12orf75 C16orf86 C1QTNF5 C5AR2 C6orf132
CALD1 CALHM2 CALM1 CALU CAPN1 CATSPERT CAVIN1 CCBE1 CCDC80 CCN4 CD151 CD248 CD4 CD59 CD63 CD99L2 CDC50B CDH11 CDKN2A CDKN2B CEMIP CERCAM CES4A CFL2 CHMP2A
CHN1 CLIC6 CLIP2 CMKLR2 CNN2 CNNM1 COL8A1 CORO6 COX7A1 CRYBG1 CSGALNACT1 CST3 CTHRC1 CTIF CTSK DAAM2 DAPK3 DLX5 DNALI1 DSEL EFEMP2 EPGN EVC2 FAM162B FAP
FBLN5 FBLN7 FGF5 FKBP10 FMN1 FMN2 FN1 FNDC4 FOXF2 FOXP1 FST GAS6 GCNT4 GDF5 GIPC3 GJA1 GMFG GNAI2 GPSM1 GREM2 H2AJ H3-7 HHIPL1 HIC1 ID2
IGFBP4 IGFBP6 INA INHBB IRAK4 KANK2 KDELR3 KIAA0513 KLC1 KLF12 LAMB2 LEPR LGR4 LHX8 LIMA1 LMOD1 LOXL2 LRP10 LRRN3 MAN2B2 MAP1A MEDAG MMP24OS MRC2 MSRB3
MSX1 MXRA5Y MYDGF MYL6 MYL9 MYO1C NAALADL1 NBL1 NECTIN3 NIBAN2 NID2 NKAPL NLRP1 NMT2 NRP1 NRSN2 OLFML1 OLFML2B OSBPL5 OSR1 OSTF1 OXTR PABPC1P4 PAMR1 PAPSS2
PAX9 PCDHGA11 PCDHGA12 PCSK7 PDLIM2 PDLIM7 PHYHD1 PIP5K1C PKD2 PLCD1 PLEKHO2 PLPP3 PLXNA3 PNMA8B PODN POLR2L POMT1 PRELP PRPH2 PRR16 PRRX1 PSG5 PTGR1 PTGS1 PYCARD
RAB23 RFX8 RGMB RGS11 RIPK3 RMDN2 RP11-115L11.1 RP11-798K23.5 RP11-824M15.3 RTL8C S100A6 SATB2 SDC3 SELENOM SERP2 SERPINF1 SH3BGRL3 SH3BP4 SIDT2 SIX1 SKI SLC17A9 SLC39A13 SLC44A2 SLC49A3
SLC4A4 SLIT3 SMPD1 SMURF2 SNAI2 SNCAIP SNX18 SOCS5 SPESP1 STAT6 STK32B STX12 STXBP5 SULF1 SULF2 SUSD3 SYNPO2 TAGLN TALDO1 TCEA3 TCEAL7 TFPI2 TIMP3 TMEM47 TMOD2
TNFSF12 TOM1L2 TRMT9B TSPYL3 TTC8 TWIST1 UGDH VAMP3 VGLL3 VPS35L XG YIPF3 ZBTB47 ZBTB7A ZKSCAN7 ZNF154 ZNF229 ZNF300P1 ZNF469 ZNF491 ZNF585B ZNF626 ZNF677 ZNF880 ZYX

Study: GSE126209
